Organism: Homo sapiens
Source: Enrichr library LINCS L1000 Chem Pert
Set type: genes differentially expressed after treatment with a drug or compound
Resource: https://clue.io/

Up-regulated or higher (83):
EXOSC4, SH3BP5, GALNT6, SCNN1A, ALDOC, GLRX, F3, VCAN, CD14, BEX1, CSTA, SCPEP1, ZMAT3, GNAS, KCNMA1, TENT5A, SCG5, MKNK1, TRIM22, IGFBP7, DKK3, NEFL, TSPAN7, SOCS2, IER3,
NRN1, PCK1, TIMP3, NUPR1, SELENOP, CDKN1A, FDXR, MT1F, TBX3, CPS1, CD163, LPGAT1, GLUL, S100A8, NUCB2, BTG1, PCCA, VEGFA, PRUNE2, RAP1GAP, MID1, CDK5RAP3, TNS1, TAPBPL, CXCL10,
ALDH1A1, NEAT1, AZU1, RPS27L, GPX1, CIAO3, GPNMB, AQP3, QPCT, FOS, PIK3IP1, FGG, P4HTM, GBE1, HSP90B1, CA12, DDB2, ALOX5AP, GADD45A, RETREG1, CHN1, CALD1, GABARAPL1, TMEM59, PRG2,
IGFBP3, DUSP1, DRAM1, S100A12, MT1X, INSR, EIF1AY, CD46

Down-regulated or lower (52):
ADGRG2, ATP8A1, CCND1, CCNE2, CDC25A, CDC42, CDC6, CHEK2, CLIC3, DTL, EFS, EGR2, EGR3, ENC1, F2RL1, FABP5, FAM30A, FKBP14, FXYD5, GINS2, H2AX, HNRNPAB, HSPA8, IGFBP4, JADE2,
KLF4, LMNB1, LOXL1, MCM10, MCM7, MELK, MEX3D, MFAP2, MYBL1, MYBPC1, NFIB, NPY1R, ODC1, PKIA, POLE2, PTGIS, RPIA, SELE, SLC43A3, SOX4, SPEN, SPP1, SRSF7, TFRC, TGFBR2,
TSPAN8, UBE2E3

Gene list: LJP006 MCF7 24H-AZD-7762-3.33
